Organism: Homo sapiens
Source: Enrichr library L1000 Kinase and GPCR Perturbations
Set type: genes differentially expressed after knockdown, knockout, mutation or overexpression of the named gene
Resource: https://clue.io/

Up-regulated or higher (300):
MGAT3, PTENP1, KLF12, GSTZ1, PPP2R5A, ENOX2, ADAM22, SACK1E, KIF1C, NEU2, ALDOC, ARMCX4, DUX1, IFNA6, PKD2L2, MAGEA8, GUCY2D, MC1R, ROBO4, AMN, MLLT10, GRM8, KCNK15, RORB, PIGP,
VPS26C, BRF1, DUS4L, ZNF780B, XPNPEP2, NCK2, LPCAT3, NMUR1, HUWE1, WDTC1, ZNF268, FAM182A, SLC22A6, TCF20, AFF4, NOL10, DALRD3, RGS12, AFF2, ELAVL3, GPR85, LOC730101, PCDHB11, POLM, DNASE1L2,
SNAP25, ULBP1, ATRN, LY6G6D, TLE6, ZBTB33, GALNS, HDAC6, ATRX, PGCKA1, TRIM3, ZNF444, FDPS, PPT2, DCTN6, PKLR, CEP104, GSTM1, NIPAL3, VPS39, TONSL, NLGN3, QTMAN, SIGLEC6, CHRNA10,
CLASP2, ABL2, HIF3A, ENSA, FAM120C, ILF3, N4BP1, PLD1, FRMD4B, ABCF1, POLR3F, BMP8B, PCDHA2, RUVBL1, ELL2, GPR162, PCDHGA11, GFER, IKZF4, LOC100129648, SH2B1, PIK3R4, NAT8B, CPLANE2, EVX1,
EVPL, METTL9, ZNF81, KIFAP3, MAPK14, SAA3P, FAM90A1, SLC25A6, DNM1, NIPBL, GRIK1, DOHH, FASTKD5, LOC79999, CNPY4, LNPEP, CDKL1, ZNF280B, SNX7, SATB2, MKRN3, LGALS4, ATXN3, CCDC22, PLA2G2E,
GPR173, LIPA, SLC7A9, MGAT5, A4GALT, SLC35F5, FAM131A, HES2, NCOR2, PPY2P, RAB28, NPAS1, GTF2I, ADGRE1, CAPN10, GLP1R, ATF6B, EPN1, FOXP3, HOXB8, ZNF205, ASB1, CDADC1, ELAC1, LRRC32,
FUT6, RAB11FIP3, ZNF839, ADAM20, MCUR1, GATA2, MFSD6, MASP1, RBP3, FAM3A, SLC5A2, SENP6, WNT8B, ACSL3, KCNC3, S100A5, ABCF2, IPO8, RCAN3, FBP2, ZHX3, ALPI, ZEB1, EXTL1, GJB3,
APC2, TLX1, ARVCF, BCS1L, TAF6, TREH, CELF3, GLRA1, TLL2, LOC100505870, TAS2R14, WDR55, TRIM15, VSX1, XIAP, SIX5, ACOX1, CCDC71, SLC4A8, SLC24A1, CDHR5, ZBTB14, ZNF197, PHF2, RHBDD3,
PPARA, PLOD3, MFGE8, ZNF174, SLC25A17, POM121, ZAP70, SPAST, ZNF236, BCL2, C13ORF41, AGMAT, RPAP1, MMP25, LOC100507164, LCMT2, MAL, NOD1, MAPK8IP3, RPUSD2, PAPSS1, MAGEB4, SCN10A, SLC28A1, SOX12,
DOK1, FOXF2, CACNA1B, PRDM8, TCP11L1, PRY, TBX10, IKZF2, PPP1R3D, CDK6, LOC100507619, UNC50, EXOC1, SYK, SQSTM1, VPS13C, GIMAP5, FASLG, SEL1L, POU2F2, PTMS, PEX5, SCAI, NYX, BCAN,
PCM1, IL9R, TAOK2, GPR3, MAST1, SLC12A4, PRICKLE3, ADGRG1, SMIM8, MRPS18C, CYP4F2, BAZ1B, DOCK9, PDGFA, HERC4, SORCS3, CDC14A, RPS28, BTNL3, ZNF638, IL19, PROZ, APC, NPHS1, H2BC14,
SLC22A7, LOC92249, DNMT3L, TSLIG2, CTDSPL, CSNK1G1, CCL27, KAT2A, CARTPT, ZNF14, MRM1, MFAP3, POLR2J2, WRN, IRF2BP1, HLA-DRB6, DCC, S100A2, ARFGAP1, NECTIN1, ANKRD26, SDK2, KRT34, CGGBP1, APBA3

Down-regulated or lower (300):
ABCB11, ABCC9, ACRV1, ACSBG2, ADAM18, ADAM29, ADAMTS12, ADAMTS20, ADAMTS8, ADAMTSL4, ADCY10, ADRB1, AGR2, AHCYL1, AKAP4, AKAP8, AMIGO2, ANK1, ANKRD1, ANXA4, APPBP2, ARG2, ARHGEF2, ATF7IP, ATP1B4,
ATP4A, ATP6V1D, ATXN1, AVP, BAZ2A, BCAR3, BCAS2, BLTP3B, BTG4, BUB1, C1orf105, CACNG1, CAMK1D, CAMSAP2, CAPN2, CARD9, CARM1, CASP7, CCDC106, CCDC134, CCDC33, CCDC85B, CDC20, CDC34, CEBPA,
CHRNB1, CHRNB4, CIAPIN1, CMKLR2, COIL, COQ6, COX10, CRABP2, CRYBB2P1, CSRP1, CTAGE1, CTNS, CYLC1, CYLC2, CYP2C19, DAPP1, DBF4B, DBT, DCHS2, DDAH1, DDB1, DDR1, DDX47, DIP2A, DIPK1A,
DLX4, DNAJC8, EEA1, EFNA2, ELAC2, EPHA5, EPPIN, ESS2, ETV2, EVI5, F2RL3, FAM106A, FANCA, FBXO40, FEM1C, FER1L4, FGF12, FLCN, FNDC11, FOXD2, FOXD3, FOXE3, FOXL1, GALNT11, GAMT,
GAP43, GDAP1L1, GDF15, GIT2, GMEB2, GNAT3, GNRHR, GON4L, GPC4, GRIK3, GRIN2B, GTPBP1, H4C8, HEATR6, HESX1, HNRNPL, HRC, HRH3, IFT122, IL20RA, IL21, KCNK13, KDM4D, KIF21B, KIF24,
KLHL11, KLHL20, KLHL22, KRT32, LAMA1, LARP7, LBX1, LDHAL6B, LHCGR, LIN28A, LINC00474, LINC00837, LIPF, LOC100134713, LOC400084, LOC647070, LOC79015, LRAT, LRRC3, LY6G6E, LYZL6, MBTD1, MED27, MMP27, MON2,
MORC2, MOS, MRPL20, MRPS11, MS4A5, MSH4, MTMR1, MTNR1B, MYF6, MYL12A, NACA2, NAV3, NDST4, NEURL1, NKX3-2, NMRK2, NPR2, NT5E, NUMA1, NUP214, NUP50, ODF1, OR2W1, OR7C1, OR7E24,
OSGIN2, PAQR5, PART1, PCDH11X, PCDHGB6, PHC3, PHLPP2, PIAS1, PICALM, PLEKHM1, POFUT2, POU2F1, POU6F1, PPFIA3, PPIG, PPM1B, PPP2CB, PREX2, PRKAR2A, PRM1, PRPF4, PRPS1L1, PRR11, PRR4, PSMC1,
PSORS1C1, PTPN22, PTPRJ, PVT1, RAD51C, RANBP10, RAP2A, RBM12B-AS1, RGSL1, RNF40, RNF41, RNF8, RORC, RPL23A, RPL41, RPL7A, RPLP0, RPLP1, RPS10, RPS15, RPS18, RPS23, RTEL1, SBNO1, SCN7A,
SEC24D, SEC61A2, SETD4, SHCBP1L, SIRPB1, SLC17A2, SLC25A28, SLC25A31, SLC26A10P, SLC4A7, SLC5A6, SLC6A5, SLC9A1, SLCO1A2, SMIM14, SMIM2, SMPD2, SP3P, SPART, SPATA6L, SPICE1, SRP72, SRRD, ST3GAL4, ST8SIA2,
SUPT3H, SUSD5, SYF2, SZRD1, TAAR2, TAAR3P, TCP11, TECTA, TEX13B, TEX28, TEX41, TFEB, TFIP11, TIAM2, TLR6, TMEM238L, TOP3A, TOP3B, TPRKB, TRIM33, TRMO, TRPC7, TSFM, TUBB4A, UBOX5,
UBQLN3, UBXN6, UQCR10, USP22, USP29, VDAC3, VENTXP1, VGLL4, VHL, VN1R1, WASHC4, WHRN, XCR1, XRCC6, ZFP36L1, ZFYVE26, ZIC4, ZNF157, ZNF202, ZNF208, ZNF280A, ZNF335, ZNF41, ZNF442, ZNF783

Gene list: AKT2 knockdown 96h HCC515
